Organism: Homo sapiens
Source: CM4AI KOLF21J CRISPRi Gene Perturbation Atlas, Harmonizome

Up-regulated genes (242):
A1BG, ABCA9, ABCE1, ABRA, ABTB1, ADAM12, AGAP2, AGXT2, AKR1C2, AKR1D1, ANGPTL6, ANKRD30BL, AP1AR, APOL6, ARR3, ASB12, ASTL, ATOH7, AVPR1B, BHLHA9, BRF1, C10orf90, C2orf72, C8orf74, CARD18,
CBX8, CCIN, CCL25, CCNB3, CCNO, CD248, CD68, CDC42EP5, CDCP2, CFAP119, CFAP47, CHI3L1, CHM, CIBAR2, CLCNKB, CLEC2B, CLEC4C, COX7B2, COX8C, CRYBB2, CTSF, CXCR5, CYP4A22, DCAF4L1, DENND2D,
DIRAS2, DLK1, DLL4, DRC1, DRP2, DYM, ERAP2, F5, FAM228A, FAM9C, FBXO40, FGF21, FGF9, FOLR1, FOXD1, FSHR, FYB2, GARIN1A, GCSAM, GGTA1, GLOD5, GPAT2, GPNMB, GPR150, GPX2,
GPX5, GRHL3, GSC, GZMK, H4C2, HCRT, HGD, HLA-DOB, HPCAL4, IFIT3, IHO1, IL17RC, IL6, INTS4, ITGA2B, ITGAM, JAML, KASH5, KCNA2, KCNF1, KCNK4, KIAA0232, KLHDC9, LAMA4, LCNL1,
LDHC, LHFPL6, LIME1, LMO7, LOC124903233, LRRC24, LRRC71, LTK, LYPD5, MBOAT4, METTL9, MEX3D, MILR1, MLC1, MLN, MTHFR, MTTP, MYADML2, MYEOV, MYZAP, NAA35, NACA2, NBPF19, NLRP5, NLRP6,
NOTCH2NLB, NR2C2AP, NR4A2, NRAS, NT5C1B, NUGGC, NUPR1, NUTM2A, OAZ3, OLFM4, OR11H4, OR1F1, OR56B2, OTOF, OTP, PASD1, PAX2, PBOV1, PCDHA11, PCDHA9, PCDHGA2, PDE6C, PDZD9, PGAP4, PITX2,
PKHD1L1, PLA2G10, PLA2G2A, PLCZ1, PLVAP, PNMA8C, PNN, POTEJ, PPBP, PRDM7, PRICKLE4, PRR35, PSMD8, PSORS1C2, PTGS1, PTTG2, PTX3, QNG1, QRFP, RAET1E, RASL10A, RCOR2, RGS4, RHOJ, ROM1,
RORC, RTL9, RTP1, SAMHD1, SCN10A, SHC4, SIRT5, SLC10A6, SLC22A8, SLC51B, SLC5A1, SLC6A12, SNX31, SP110, SPACA9, SPAM1, SPHKAP, SPINK4, SPMIP3, ST3GAL4, SULT1C3, SYNE1, SYNPO2L, TAT, TBC1D3L,
TDRD9, TEKT5, TEX12, TINAGL1, TMEM100, TMEM132D, TMEM141, TMEM176A, TMEM25, TMEM45B, TMEM61, TMIGD2, TNC, TNFRSF18, TNFSF9, TPRG1, TPST1, TPTE2, TRIQK, TTLL10, TTR, UBR4, VCX3B, VN1R2, VSIG2,
VTCN1, VWA3B, WNT4, WNT9B, XKRX, ZBTB42, ZBTB46, ZCCHC18, ZFP36, ZNF285, ZNF593OS, ZNF727, ZNF804B, ZNF843, ZNF85, ZNF862, ZNG1B

Silenced gene: CLDN10
